Set: CPC004 VCAP 24H-selamectin-10.0
Species: Homo sapiens
Database: Enrichr library LINCS L1000 Chem Pert
Set type: genes differentially expressed after treatment with a drug or compound
Resource: https://clue.io/

Up-regulated or higher (76):
- ACTL8 (actin like 8)
- ADAMTS8 (ADAM metallopeptidase with thrombospondin type 1 motif 8)
- ADCY3 (adenylate cyclase 3)
- ADD3 (adducin 3)
- ADIPOR1 (adiponectin receptor 1)
- ADRA2A (adrenoceptor alpha 2A)
- ADRA2B (adrenoceptor alpha 2B)
- AKT1 (AKT serine/threonine kinase 1)
- ALG12 (ALG12 alpha-1,6-mannosyltransferase)
- ARHGEF18 (Rho/Rac guanine nucleotide exchange factor 18)
- ARID5B (AT-rich interaction domain 5B)
- ASCC1 (activating signal cointegrator 1 complex subunit 1)
- ATG10 (autophagy related 10)
- ATP6V0E1 (ATPase H+ transporting V0 subunit e1)
- AURKA (aurora kinase A)
- B9D2 (B9 domain containing 2)
- BTN3A2 (butyrophilin subfamily 3 member A2)
- CABP5 (calcium binding protein 5)
- CBLL1 (Cbl proto-oncogene like 1)
- CCL2 (C-C motif chemokine ligand 2)
- CCNA2 (cyclin A2)
- CDC25B (cell division cycle 25B)
- CDKN2D (cyclin dependent kinase inhibitor 2D)
- CLEC11A (C-type lectin domain containing 11A)
- COCH (cochlin)
- COL8A2 (collagen type VIII alpha 2 chain)
- CPA4 (carboxypeptidase A4)
- CTBP2 (C-terminal binding protein 2)
- CTRB2 (chymotrypsinogen B2)
- CYP2R1 (cytochrome P450 family 2 subfamily R member 1)
- CYP2W1 (cytochrome P450 family 2 subfamily W member 1)
- DACT1 (dishevelled binding antagonist of beta catenin 1)
- DNAJB4 (DnaJ heat shock protein family (Hsp40) member B4)
- DOCK6 (dedicator of cytokinesis 6)
- DPT (dermatopontin)
- DPYSL4 (dihydropyrimidinase like 4)
- DSE (dermatan sulfate epimerase)
- EPOR (erythropoietin receptor)
- FAM53B (family with sequence similarity 53 member B)
- FOXRED2 (FAD dependent oxidoreductase domain containing 2)
- GNAT1 (G protein subunit alpha transducin 1)
- GRID2 (glutamate ionotropic receptor delta type subunit 2)
- GTSE1 (G2 and S-phase expressed 1)
- H4C1 (H4 clustered histone 1)
- HAVCR1 (hepatitis A virus cellular receptor 1)
- HEY1 (hes related family bHLH transcription factor with YRPW motif 1)
- HSD17B11 (hydroxysteroid 17-beta dehydrogenase 11)
- IL15 (interleukin 15)
- ITPR1 (inositol 1,4,5-trisphosphate receptor type 1)
- JUN (Jun proto-oncogene, AP-1 transcription factor subunit)
- MTCL1 (microtubule crosslinking factor 1)
- MVB12B (multivesicular body subunit 12B)
- NEU2 (neuraminidase 2)
- NPR2 (natriuretic peptide receptor 2)
- NR0B1 (nuclear receptor subfamily 0 group B member 1)
- NR0B2 (nuclear receptor subfamily 0 group B member 2)
- PDE4DIP (phosphodiesterase 4D interacting protein)
- PKP3 (plakophilin 3)
- PPARG (peroxisome proliferator activated receptor gamma)
- PPFIBP2 (PPFIB scaffold protein 2)
- PPIA (peptidylprolyl isomerase A)
- PPP1CC (protein phosphatase 1 catalytic subunit gamma)
- PPP1R14B (protein phosphatase 1 regulatory inhibitor subunit 14B)
- PPP2R5D (protein phosphatase 2 regulatory subunit B'delta)
- PRKX (protein kinase cAMP-dependent X-linked catalytic subunit)
- PTPRC (protein tyrosine phosphatase receptor type C)
- RFX1 (regulatory factor X1)
- RRP8 (ribosomal RNA processing 8)
- SNCA (synuclein alpha)
- SORBS3 (sorbin and SH3 domain containing 3)
- STX1A (syntaxin 1A)
- STXBP2 (syntaxin binding protein 2)
- SYK (spleen associated tyrosine kinase)
- TAOK2 (TAO kinase 2)
- UNC93B1 (unc-93B1 regulator of TLR signaling)
- ZNF768 (zinc finger protein 768)

Down-regulated or lower (87):
- ACTR5 (actin related protein 5)
- ADAP1 (ArfGAP with dual PH domains 1)
- ADCY1 (adenylate cyclase 1)
- ADGRE3 (adhesion G protein-coupled receptor E3)
- ALDH4A1 (aldehyde dehydrogenase 4 family member A1)
- ALOX12B (arachidonate 12-lipoxygenase, 12R type)
- AMD1 (adenosylmethionine decarboxylase 1)
- ANKRD36BP2 (ankyrin repeat domain 36B pseudogene 2)
- APOC4 (apolipoprotein C4)
- ARAP3 (ArfGAP with RhoGAP domain, ankyrin repeat and PH domain 3)
- ARHGAP28 (Rho GTPase activating protein 28)
- ARL1 (ARF like GTPase 1)
- ASGR2 (asialoglycoprotein receptor 2)
- ASH1L (ASH1 like histone lysine methyltransferase)
- ASIC3 (acid sensing ion channel subunit 3)
- ATP6V1D (ATPase H+ transporting V1 subunit D)
- ATP8B4 (ATPase phospholipid transporting 8B4 (putative))
- BAD (BCL2 associated agonist of cell death)
- BCL6 (BCL6 transcription repressor)
- BMP1 (bone morphogenetic protein 1)
- BMP5 (bone morphogenetic protein 5)
- BRCA2 (BRCA2 DNA repair associated)
- C1orf116 (chromosome 1 open reading frame 116)
- C5orf22 (chromosome 5 open reading frame 22)
- C8A (complement C8 alpha chain)
- CACFD1 (calcium channel flower domain containing 1)
- CADM4 (cell adhesion molecule 4)
- CALML5 (calmodulin like 5)
- CALR (calreticulin)
- CAPNS1 (calpain small subunit 1)
- CATSPERZ (catsper channel auxiliary subunit zeta)
- CCND2 (cyclin D2)
- CD320 (CD320 molecule)
- CDC25A (cell division cycle 25A)
- CEP350 (centrosomal protein 350)
- CES3 (carboxylesterase 3)
- CHIC2 (cysteine rich hydrophobic domain 2)
- CIAO3 (cytosolic iron-sulfur assembly component 3)
- CLTB (clathrin light chain B)
- CMA1 (chymase 1)
- CNOT4 (CCR4-NOT transcription complex subunit 4)
- COA1 (cytochrome c oxidase assembly factor 1)
- COPB2 (coat protein complex I subunit beta 2)
- CREBL2 (cAMP responsive element binding protein like 2)
- CRYBB1 (crystallin beta B1)
- DCAKD (dephospho-CoA kinase domain containing)
- DDOST (dolichyl-diphosphooligosaccharide--protein glycosyltransferase non-catalytic subunit)
- DDX5 (DEAD-box helicase 5)
- DEGS1 (delta 4-desaturase, sphingolipid 1)
- DNAJC1 (DnaJ heat shock protein family (Hsp40) member C1)
- DNAJC9 (DnaJ heat shock protein family (Hsp40) member C9)
- DUSP3 (dual specificity phosphatase 3)
- EED (embryonic ectoderm development)
- EGFR (epidermal growth factor receptor)
- ESRRA (estrogen related receptor alpha)
- FEZ2 (fasciculation and elongation protein zeta 2)
- FLJ11292
- FOLH1 (folate hydrolase 1)
- FUT2 (fucosyltransferase 2 (H blood group))
- GABRG2 (gamma-aminobutyric acid type A receptor subunit gamma2)
- GAP43 (growth associated protein 43)
- GRK3 (G protein-coupled receptor kinase 3)
- GUCY1A2 (guanylate cyclase 1 soluble subunit alpha 2)
- HNRNPH2 (heterogeneous nuclear ribonucleoprotein H2)
- IFT81 (intraflagellar transport 81)
- IKBKB (inhibitor of nuclear factor kappa B kinase subunit beta)
- INKA2 (inka box actin regulator 2)
- KIFBP (kinesin family binding protein)
- KYAT3 (kynurenine aminotransferase 3)
- LAGE3 (L antigen family member 3)
- MYL9 (myosin light chain 9)
- ODR4 (odr-4 GPCR localization factor homolog)
- OXCT1 (3-oxoacid CoA-transferase 1)
- P4HA2 (prolyl 4-hydroxylase subunit alpha 2)
- PCGF3 (polycomb group ring finger 3)
- PLEKHH3 (pleckstrin homology, MyTH4 and FERM domain containing H3)
- PSME2 (proteasome activator subunit 2)
- RETREG2 (reticulophagy regulator family member 2)
- RFX5 (regulatory factor X5)
- RMDN3 (regulator of microtubule dynamics 3)
- STAT5B (signal transducer and activator of transcription 5B)
- TARBP1 (tRNA guanosine 2 -O-methyltransferase TARBP1)
- TGFBR2 (transforming growth factor beta receptor 2)
- TIMM17B (translocase of inner mitochondrial membrane 17B)
- ZC2HC1C (zinc finger C2HC-type containing 1C)
- ZNF862 (zinc finger protein 862)
- ZNF91 (zinc finger protein 91)
